Gene set: sulfasalazine-5446
Species: Homo sapiens
Database: Harmonizome dataset CMAP Signatures of Differentially Expressed Genes for Small Molecules
Set type: small molecule perturbation
Association: gene-small molecule associations by differential expression of gene following small molecule perturbation
Measurement: gene expression by microarray

Increased expression (100):
S100A8, SLCO4C1, REPS1, OR2F2, ALPG, CLCA2, H4C8, NCR3, TBX6, CD79B, POM121L9P, PTGDR2, CLCN4, GABARAPL1, CAMK2B, NPY2R, CSF2RB, ASIC2, HAAO, NRP1, PDZD2, KIAA0319L, LAIR1, ICOSLG, HNMT,
NOX1, PLSCR4, ZBTB18, GM2A, PCDH1, TTC39A, MXRA8, CABP2, STK11, KCNJ4, DPY19L1, GJA4, ZEB1, DIO2, JAG1, NR3C1, COL5A1, PHLDA1, RORC, SPPL2B, IGHMBP2, GCNT3, ATAT1, ANGPTL2, CD3D,
SLC5A3, PIP5K1A, DDX51, BIN1, KLF12, DCAF4, SPRY4, ACADS, PDGFB, SLC1A4, SFTPD, LTBP4, SSX3, CYP4F12, CLEC4M, GIT1, RAB40AL, RIMS3, IFI44, FMO5, TFEB, KHSRP, NGLY1, PSAT1, MON2,
LOX, GNPTAB, CAVIN1, GPRC5D, SNTA1, MBD2, SLC24A3, ANAPC13, JAKMIP2, LILRB3, HIPK3, TPP1, MYCNOS, CALD1, FAM182B, NEFM, ETV6, PCDHB11, GABRR2, GCKR, MYL4, ADARB1, PDE6B, GRM4, GPR157

Decreased expression (95):
- ATP10D (ATPase phospholipid transporting 10D (putative))
- KPNA5 (karyopherin subunit alpha 5)
- RPAP1 (RNA polymerase II associated protein 1)
- RTL10 (retrotransposon Gag like 10)
- DRC9 (dynein regulatory complex subunit 9)
- SIRT6 (sirtuin 6)
- SIGLEC15 (sialic acid binding Ig like lectin 15)
- H3C8 (H3 clustered histone 8)
- TTBK2 (tau tubulin kinase 2)
- SPRYD7 (SPRY domain containing 7)
- SP1 (Sp1 transcription factor)
- LMO2 (LIM domain only 2)
- GUCY1B2 (guanylate cyclase 1 soluble subunit beta 2 (pseudogene))
- DNMT3A (DNA methyltransferase 3 alpha)
- GALNT12 (polypeptide N-acetylgalactosaminyltransferase 12)
- CLGN (calmegin)
- RNF39 (ring finger protein 39)
- ASPHD1 (aspartate beta-hydroxylase domain containing 1)
- IKBKE (inhibitor of nuclear factor kappa B kinase subunit epsilon)
- RGS2 (regulator of G protein signaling 2)
- TLN1 (talin 1)
- BMAL2 (basic helix-loop-helix ARNT like 2)
- HYI (hydroxypyruvate isomerase (putative))
- SLC35C1 (solute carrier family 35 member C1)
- DFFB (DNA fragmentation factor subunit beta)
- UBXN6 (UBX domain protein 6)
- B3GALT4 (beta-1,3-galactosyltransferase 4)
- CIDEC (cell death inducing DFFA like effector c)
- RAB11FIP5 (RAB11 family interacting protein 5)
- VASH2 (vasohibin 2)
- UGGT2 (UDP-glucose glycoprotein glucosyltransferase 2)
- RPGRIP1L (RPGRIP1 like)
- ZFP37 (ZFP37 zinc finger protein)
- MRPS18C (mitochondrial ribosomal protein S18C)
- DBF4B (DBF4B-CDC7 kinase regulatory subunit)
- ATF3 (activating transcription factor 3)
- KLF2 (KLF transcription factor 2)
- B9D2 (B9 domain containing 2)
- PTDSS2 (phosphatidylserine synthase 2)
- CGREF1 (cell growth regulator with EF-hand domain 1)
- CAPN5 (calpain 5)
- PCOTH (prostate and testis expressed opposite C1QTNF9B and MIPEP)
- ZNF480 (zinc finger protein 480)
- FILIP1L (filamin A interacting protein 1 like)
- FURIN (furin, paired basic amino acid cleaving enzyme)
- CCNO (cyclin O)
- PDE8B (phosphodiesterase 8B)
- PIM1 (Pim-1 proto-oncogene, serine/threonine kinase)
- SLC25A21 (solute carrier family 25 member 21)
- ZNF253 (zinc finger protein 253)
- ZNF862 (zinc finger protein 862)
- LINC00597 (long independently transcribed non-coding RNA 597)
- ZDHHC11 (zDHHC palmitoyltransferase 11)
- SEMA4D (semaphorin 4D)
- PIK3R2 (phosphoinositide-3-kinase regulatory subunit 2)
- INKA2 (inka box actin regulator 2)
- SLC3A1 (solute carrier family 3 member 1)
- MAP3K1 (mitogen-activated protein kinase kinase kinase 1)
- TMEM158 (transmembrane protein 158)
- MAST3 (microtubule associated serine/threonine kinase 3)
- SLC44A1 (solute carrier family 44 member 1)
- OSMR (oncostatin M receptor)
- GABPA (GA binding protein transcription factor subunit alpha)
- GPR143 (G protein-coupled receptor 143)
- TFPI2 (tissue factor pathway inhibitor 2)
- TRPV6 (transient receptor potential cation channel subfamily V member 6)
- PSG4 (pregnancy specific beta-1-glycoprotein 4)
- RIN2 (Ras and Rab interactor 2)
- NIPAL2 (NIPA like domain containing 2)
- TSNAXIP1 (translin associated factor X interacting protein 1)
- SLC12A8 (solute carrier family 12 member 8)
- VEGFC (vascular endothelial growth factor C)
- LHX6 (LIM homeobox 6)
- TNFSF9 (TNF superfamily member 9)
- ADCY7 (adenylate cyclase 7)
- AFF4 (ALF transcription elongation factor 4)
- IGFBP6 (insulin like growth factor binding protein 6)
- TAF13 (TATA-box binding protein associated factor 13)
- STK16 (serine/threonine kinase 16)
- SCGB2A2 (secretoglobin family 2A member 2)
- ZNF573 (zinc finger protein 573)
- H1-3 (H1.3 linker histone, cluster member)
- PAQR3 (progestin and adipoQ receptor family member 3)
- RCAN3 (regulator of calcineurin 3)
- MCC (MCC regulator of Wnt signaling pathway)
- PCDHA9 (protocadherin alpha 9)
- ZNF83 (zinc finger protein 83)
- TAF4B (TATA-box binding protein associated factor 4b)
- CD83 (CD83 molecule)
- ZNF134 (zinc finger protein 134)
- FBXO4 (F-box protein 4)
- ZNF428 (zinc finger protein 428)
- HERC5 (HECT and RLD domain containing E3 ubiquitin protein ligase 5)
- CGA (glycoprotein hormones, alpha polypeptide)
- UPP1 (uridine phosphorylase 1)
